Organism: Homo sapiens
Source: Enrichr library HDSigDB Human 2021
Set type: gene signatures collected for Huntington's disease research
Resource: https://www.hdinhd.org/

Genes (15):
NWD1 FGFR2 HIPK2 ERBB3 MYO5B NGFR CLMN MT-CO2 ARSG NHSL2 PTGES3 PLAC9 MAP3K19 ELOVL7 KLHDC7A

Set: Genes Up-Regulated In Medulla Of 18 Week Old WT Mice Vs Atxn 1 154Q/2Q Mice Both Treated With Vehicle GSE114674
Study: GSE114674
